# BRD-K33653343

Organism: Homo sapiens
Source: Harmonizome dataset LINCS L1000 CMAP Chemical Perturbation Consensus Signatures
Set type: small molecule perturbation
Association: gene-small molecule associations by differential expression of gene following small molecule perturbation
Measurement: gene expression by L1000 assay

Increased expression (206):
TMEM50B, PPA2, LYRM1, CCNH, GMCL1, MAP3K7, SNX2, PPIA, COMMD8, MMP1, H2AC18, RSPH14, RAP1B, MAD2L1, DUSP11, APH1B, CCN6, CIRBP, LGI2, EYA1, SNX3, HADHA, ABHD10, TSPYL1, PCMT1,
NUDT6, PPP2R3C, SPCS3, DUT, MTMR6, GNPDA1, UEVLD, BCKDHA, BNIP3, HCCS, FRG1, PPIE, ACTR6, PTGS2, CRIPT, FKBP14, COQ3, CRYM, DES, TMCO1, PDCD10, PPP1R2, WTAP, ELP4, NIPSNAP2,
HDAC2, PARG, ALX1, USP20, CRTAP, CCT6B, S100A13, TMEM231, ACTG2, NSG1, CLEC10A, SEC23A, TFDP2, BMERB1, MYNN, IFT52, DBF4, LDAH, TSNAX, SNAP23, PHTF2, EFNB3, CYB5R1, HFE, SLC18A3,
AIP, POP4, ADH5, ARSB, RAB28, PIAS2, PENK, MMP3, OSBPL8, SEC24B, ATPAF2, PTN, ROBO1, RPS23, AGGF1, COPS3, ADAMTS2, ROPN1B, ANAPC10, ING2, YPEL5, TMOD1, HOXC5, S100A3, YAF2,
ASIC4, METTL9, PDSS2, ICA1, NDUFB5, DIABLO, GNG11, OSTM1, LYRM9, LAMTOR3, ARL4A, POLB, FBXL5, IL4R, GLB1L, TMT1A, RPS18, IFT56, IL7, RNF141, DGKG, COX7A2L, VRK1, GPR183, HMGB2,
TMEM165, HUS1, GYG1, UPK1B, MED27, CXCL8, ATXN7L1, TMEM106B, PACRG, ENTPD7, PRKCB, PCSK1N, IL16, AREG, KDELR2, CR1, KLHL7, DPM1, GCNT1, VAV1, HNMT, AGO4, MR1, DYRK4, TLR6,
MAP2K6, NFE2, KLHDC2, SMPX, RAB8B, CAT, ACSBG2, MRPS10, ORM1, UROD, PPP1R2C, SCRG1, LEMD3, RNASE1, CNN1, CYB5R4, ATP12A, SLC16A7, RPS15A, ANXA4, TEAD1, ENOX2, HBZ, WIF1, RMDN1,
GATA1, CBFA2T3, STON1, S100A8, TEX30, SERPINB7, MB, CYP1B1, TAGLN3, TMX4, LANCL1, ADAM9, PSMC6, CHST12, NDUFAB1, TMEM9B, TMEM87A, RECQL, GALNT1, SEC22A, SNX6, RNF138, RWDD2B, RPL23A, C1D,
AFF3, CAPZA2, IFT20, TM2D1, TMEM38B, BNIP3L

Decreased expression (221):
ITGB5, TUBB2A, NME1, MYH9, NCOR2, VDAC2, MTHFD1, MRC2, PRDX1, SIN3B, ZXDB, TARS1, RAB17, RHBDF1, RNF220, TNS3, MDN1, SMG5, PARD3, ITGA3, ENO1, CDKL5, VDAC1, DNMT3B, SOWAHC,
MACF1, LAMA3, LARP1, GNAS, KMT2A, RNPEP, STK25, GPI, GGA3, ZNF83, PLAAT3, ZNF208, ECPAS, KAT7, CTPS1, CDR2L, SCRN1, HNRNPU, XRCC5, HIGD2A, MSN, NUP62, PTBP1, KIAA1549L, BTBD18,
SMR3A, GALNT2, DIAPH1, FANCL, CAD, MAP4K4, KLF8, PPME1, SPTAN1, RNF10, DDX17, THAP4, COL5A3, SCRIB, AATF, MPRIP, GREB1L, RHBDF2, NUCLEOLIN, PKD1P1, MICALL1, MCM3AP, ABLIM1, MED13, CFAP44,
SLC35F2, TMEM184B, FOXH1, DENND2A, NUP188, OAS3, DIRAS2, IRAK1, FAM168A, USP18, HK1, RPAP1, POLR3E, LINC01278, ALDH7A1, ZC3HAV1, HDGF, RREB1, TRIP10, UBA1, TAS2R7, SETD5, PTOV1, PXDN, LGALS13,
SHFL, KMT2B, ACADL, MBOAT7, NUP210, EI24, GFRA1, KIAA0040, AVIL, AP3D1, AZGP1, SFSWAP, HNRNPA2B1, MAP4, DROSHA, STARD5, BPTF, CER1, ARHGEF26, DDX3X, SRM, COL1A1, RBM41, SAP30L-AS1, IL17RA,
TMEM147, HOMER2, ARHGEF16, MYH10, SLC16A2, HMGA1, SMC1A, CCDC93, ACP6, KAT2A, KRT18, PATZ1, EPB41L2, CST2, MECP2, MYRIP, ARSA, DTX4, PLEC, MAP7D1, DKC1, PRKD2, LINC03124, CPSF1, BCR,
OXA1L, USB1, USP9X, LCAT, NPIPA1, NT5DC2, ACIN1, EWSR1, PPIL2, YBX1, POU5F1P3, RPS2, EXPH5, MICAL3, FOXN3, NPHP1, UPF1, FGF4, STAT1, HNRNPA1, BMP1, RBCK1, HUWE1, PCSK7, ARHGEF10,
ATP5MC2, TIMELESS, XPO7, OR7A10, EXT1, MYOF, NF2, MTARC2, CERS2, CHD7, HIVEP2, GPR153, CDKN1A, OXTR, MED15, HDLBP, APBA3, POLDIP3, DNASE2B, MCM3, SLC26A6, ENGASE, FBXL6, EIF4B, CCT8,
DAZAP1, LZTR1, SH2D2A, ZNF302, ERBB3, U2AF2, PCNX1, RNPEPL1, MAP3K9, FOXN1, TRIO, DBN1, SSRP1, CKAP5, EIF3D, RPL4, SAMD4A, DEPDC1B, ITGB4, PPP1R13L, CAPNS1
